# GSE169152 5 V 6 IBRUTINIB HUMAN

Organism: Homo sapiens
Source: Enrichr library RummaGEO DrugPerturbations 2025
Set type: genes differentially expressed after treatment with a drug or compound
Resource: https://rummageo.com/

Up-regulated or higher (679):
AARS1 ABHD4 ABR ACCS ACSL1 ACVR2A ADA2 ADAM10 ADAM19 ADAM28 ADCY6 ADGRA3 ADGRL3 ADNP ADRA2C AGO4 AKR1E2 AKT1 AKT3 ALDH7A1 AMIGO2 ANK2 ANKRD27 ANKRD63 ANKS6
ANPEP ANTXR1 ANXA2 ANXA2R APBB3 APLP2 APMAP ARHGAP10 ARHGAP21 ARHGAP32 ARHGAP9 ARHGEF10 ARHGEF11 ARHGEF12 ARHGEF3 ARHGEF6 ARID1B ARL6 ARMCX2 ARPP21 ARRB2 ASAH2 ASAH2B ASB2 ATP10A
ATP2B1 ATP2B4 ATP2C1 ATPAF1 ATRNL1 AUTS2 BAIAP2L1 BAMBI BATF BAX BCAT1 BCL2 BCL7A BEX2 BEX4 BHLHE41 BICC1 BIN1 BLK BMAL1 BMF BMP4 BMPR1A BMS1 BRD3
BTBD6 BTG3 C11orf21 C16orf54 C17orf67 C1orf115 C1orf53 C1QTNF1 C5 C5orf63 C8orf82 CACNA2D1 CACNA2D4 CACNB4 CALHM2 CAMSAP1 CAMSAP2 CARD9 CASP1 CCDC88B CCN2 CCPG1 CD109 CD19 CD44
CD48 CD72 CD93 CD99 CDH2 CDK14 CDK19 CDKN2A CDKN2C CEBPA CELF2 CERK CFH CGAS CHD3 CHPF CHURC1-FNTB CLEC11A CLEC9A CLIC4 CNKSR3 CNTLN COL9A2 COMT CORO1A
COTL1 COXFA4L2 CPEB2 CPNE8 CREB3L2 CREB3L4 CRIP3 CRMP1 CSNK1A1 CSNK1G3 CSPG4 CST3 CTAGE8 CTNND1 CTSZ CYFIP1 CYP26B1 CYP4V2 CYTIP DDAH2 DENND11 DENND4C DENND5A DENND6B DHCR24
DHRS4L2 DHRS7 DHRSX DICER1 DLST DNAJC4 DNMT3A DOCK1 DOCK11 DOCK2 DOK5 DPP10 DPYSL3 DSE DST DTNA DTNB EDIL3 EEF1AKMT2 EEPD1 ELAPOR2 ELMOD2 ELOVL6 EMB EMILIN1
ENC1 ENGASE ENPP4 EPB41L3 EPHA3 ERFE ERICH2 ERMN ESYT2 ETNK2 ETS2 EVA1B EVI2A EVI2B EXT1 EXTL3 FADS2 FAM171B FAM53B FAM78A FAM81A FAM8A1 FBN2 FBP1 FBXL7
FBXO11 FBXO21 FBXO39 FCGRT FCHSD1 FGF9 FGFBP2 FMNL2 FMNL3 FMOD FNIP2 FOCAD FOSL2 FOXA1 FOXO3 FOXP2 FRAT2 FRMD4B FSCN1 FURIN FYN FZD1 FZD8 GALNT6 GAS1
GATA6 GBGT1 GFPT1 GJD3 GLG1 GLT8D1 GLYR1 GNAI1 GNG11 GOLM1 GOLT1A GPCPD1 GPD2 GPR150 GPRC5C GRAMD2B GRB10 GSAP GSC GSN GSPT2 GSTP1 GYPC HACD4 HCLS1
HGSNAT HLX HMGA2 HNF4G HNRNPLL HOOK3 HOXA1 HOXA10 HOXA5 HOXA7 HOXA9 HPGD HS6ST2 HSD17B11 HSD17B12 HSH2D HTR1F HTR7 HTRA3 ID2 IGSF3 INSM1 IQCJ-SCHIP1 IQGAP1 IQGAP2
IRAG2 IRF8 ISG20 ISL2 ITGA2 ITGB7 ITM2C ITPR2 IZUMO4 JAM2 JMJD1C JPH1 KAZALD1 KBTBD13 KCNG1 KCNK5 KCNMB3 KHDRBS3 KIF13A KIF21B KIFC3 KIRREL1 KLF3 KLHL14 KLHL9
KLRF2 KLRK1 L3MBTL3 LAMP5 LARS1 LCP2 LDAH LEPROTL1 LGALS1 LGALS12 LGI2 LINGO3 LIPC LITAF LMO2 LMO4 LNX1 LPAR1 LPAR5 LPCAT1 LPIN1 LRATD2 LRP5 LRRFIP2 LTBP1
LY75-CD302 LYPD6 MAFG MAGEF1 MANBAL MAP10 MAP2K1 MAP3K1 MAP3K21 MAP4K3 MARCKS MARF1 MBNL1 MCRIP1 MDFIC MED12L MED13L MEF2C MEGF10 MEIS1 MELTF METRNL MFAP3L MINPP1 MLC1
MLIP MMP1 MMP14 MMP16 MMP24OS MOB3A MOCS1 MPL MRAS MRC2 MRE11 MSH2 MSRB2 MTAP MTLN MTMR12 MUSK MXD4 MYO1B MYO1E MYO1F MYRIP NAP1L5 NBEA NCK2
NCKAP1 NCOR2 NCS1 NDRG1 NECTIN3 NEO1 NFATC2 NIN NKX3-1 NKX6-1 NLGN4X NOG NOS1AP NR2F6 NRM NRROS NSD3 NT5E NUP62CL OCA2 OSBPL5 OXER1 P2RX1 P2RY1 PABPC4L
PALM2AKAP2 PAN3 PARVG PAX9 PBDC1 PBX3 PCDHGA5 PCDHGC3 PCK2 PCLO PCMTD1 PCNX2 PCYOX1L PDE3B PDGFD PDGFRB PDXDC1 PEG10 PER3 PFKFB3 PHACTR4 PHGDH PIGM PIP5K1B PITPNC1
PKDCC PKIA PLA2G4A PLEKHG3 PLEKHH1 PLEKHO2 PLGLB2 PLXDC2 PLXNA1 PLXNB2 POLD4 POMC PON2 POPDC1 PPID PPP1R14C PPP1R16B PPP1R9A PPP2R5C PRAG1 PRDX2 PRKCE PROM1 PROS1 PRPS2
PRSS57 PSD3 PTGER4 PTK2 PTK2B PTPN13 PTPN18 PTPN6 PTPRG PTPRR PTTG1IP PTX3 PYGL QARS1 QKI QPRT RAB15 RAB31 RAB34 RAB6C RAB9B RADX RAP1GAP2 RAP2B RARG
RASGRP1 RB1CC1 REC8 RELB RFX8 RGPD2 RGS2 RIN3 RMDN2 RNASET2 RND3 RNF11 RNF144A RNF19B RNF220 RNF24 ROBO1 RORB RPS6KA3 RPSA2 RTL6 RTL8A RTL8C RTN3 RXRA
S100A10 S100A4 S100A6 SAMHD1 SARAF SATB1 SCIMP SCPEP1 SDC2 SDCBP SEL1L3 SEMA3A SEPTIN1 SEPTIN11 SEPTIN3 SEPTIN6 SERINC2 SERPINB8 SERPINH1 SESN2 SETBP1 SFTPA2 SFXN1 SFXN3 SH2B3
SH2D4A SH3BP4 SH3GL3 SH3PXD2A SH3YL1 SHANK1 SHISA3 SHTN1 SIGLEC9 SIGMAR1 SLAMF1 SLC12A7 SLC16A2 SLC16A3 SLC16A5 SLC16A9 SLC1A4 SLC23A1 SLC25A27 SLC26A2 SLC2A13 SLC2A3 SLC35E2B SLC38A1 SLC3A2
SLC4A4 SLC66A1 SLC66A3 SLC6A9 SLC75A1 SLC7A11 SLC7A3 SLIT2 SLITRK4 SMAP1 SMARCA2 SMIM3 SMOX SNRPN SNX10 SNX18 SNX30 SNX7 SOCS6 SORD SOWAHD SOX11 SPART SPATA20 SPECC1
SPTLC2 SRPRA STARD13 STAT5A STBD1 STC2 STEAP3 STIM1 STK10 STOML1 STOX2 STX17 SUCLG2 SUSD4 SYNJ2BP SYPL1 SYT1 TAPT1 TBC1D1 TBC1D14 TBC1D31 TBC1D8 TBC1D9 TBX18 TCF7
TEAD3 TENM3 TFAP2A TFEB TGFBR1 THBS3 TIGD2 TIRAP TLCD5 TLE3 TLR10 TMC8 TMEM121 TMEM185A TMEM271 TMEM65 TMPRSS4 TMSB15B TNFRSF1B TNFSF14 TNIK TOR4A TOX2 TPBG TPM4
TRAPPC2 TRIB2 TRIM36 TRIO TSPYL4 TTBK2 TTLL7 TUBB6 TUBG2 TWIST1 UBE2D2 UBLCP1 UNC5B UNK URAD UST VAT1L VEGFA VWA5A WAPL WARS1 WASF3 WLS XAF1 YAP1
YPEL3 YTHDF3 ZC2HC1A ZDHHC12 ZDHHC21 ZFP36L1 ZFTRAF1 ZFYVE16 ZMYND8 ZNF222 ZNF239 ZNF275 ZNF311 ZNF32 ZNF333 ZNF354A ZNF423 ZNF439 ZNF462 ZNF516 ZNF589 ZNF605 ZNF697 ZNF711 ZNF804A
ZNF84 ZNF862 ZSCAN18 ZYX

Down-regulated or lower (1115):
AACS, ABCB4, ABCC2, ABCD3, ABCF1, ABCF2, ABCF2-H2BK1, ABCF3, ABCG2, ABHD6, ACADVL, ACBD7, ACE, ACO1, ACOT2, ACTR8, ADA, ADAMTS2, ADGRA2, ADGRB2, ADGRG5, ADNP2, ADPRHL1, AEBP1, AFF3,
AFG2A, AGAP1, AGO3, AK1, AK4, AKAP12, AKAP8, ALDH18A1, ALDH4A1, ALDH5A1, ALKBH3, ALOX5, AMN, ANAPC1, ANAPC5, ANKFN1, ANKRD10, ANLN, ANOS1, ANTKMT, ANXA4, ANXA6, AOC3, AP2B1, AP5B1,
AP5S1, AP5Z1, APLN, APOBEC3C, APOBEC3D, APOBEC3G, APOL3, AQP5, AQP6, ARFGAP1, ARFGEF2, ARHGAP24, ARHGAP6, ARHGEF25, ARHGEF39, ARHGEF7, ARL16, ARRB1, ARSK, ARVCF, ASAP1, ASCC3, ASL, ASPHD2, ASS1,
ATAD3B, ATAD5, ATE1, ATF7IP2, ATP10D, ATP1A3, ATP23, ATP5MC1, ATP6V1A, ATP6V1F, ATP8B2, ATXN1L, AURKA, AVL9, B4GALT1, BACH2, BAG1, BAHCC1, BCAR3, BCAT2, BCL2L1, BCL6B, BCR, BICD2, BICDL1,
BLMH, BLNK, BLVRA, BMAL2, BMPER, BRMS1L, BRSK1, BUB1, BZW2, C14orf132, C19orf53, CACNA2D2, CACNA2D3, CALM3, CALML6, CAMK2G, CAMK2N1, CAMKV, CASK, CASP7, CBFA2T3, CCDC117, CCDC137, CCDC183, CCDC187,
CCDC78, CCDC88C, CCNO, CCP110, CCRL2, CCT3, CCT4, CCZ1B, CD24, CD2AP, CD38, CD4, CD58, CD79B, CD83, CD84, CD9, CDC37, CDC42BPA, CDK11B, CDK13, CDK2, CDK8, CDR2, CDS2,
CECR2, CELF1, CELSR3, CEP104, CEP164, CEP250, CEP85, CERS4, CGB5, CHFR, CHI3L2, CHORDC1, CHRDL1, CHST12, CHST7, CIAO3, CLEC14A, CLEC20A, CLK3, CLPB, CLSTN1, CLSTN3, CLTC, CMAS, CMTM7,
CMTM8, CNFN, COA1, COASY, COBL, COL5A1, COL6A1, COL9A3, COLEC12, CORIN, CORO6, COX19, CPM, CPOX, CPSF7, CPT1A, CRACD, CRACR2B, CRADD, CRAMP1, CRCP, CRELD2, CRIM1, CROT, CRY1,
CRY2, CRYBA4, CRYBG1, CSF2RB, CSNK1G1, CSTF2, CT45A5, CTC1, CTCF, CTIF, CTNS, CTPS1, CTPS2, CUEDC1, CUL4A, CWF19L1, CXCR4, CYBRD1, CYP26A1, CYP4F2, CYTH3, DAGLB, DAXX, DBH, DBNL,
DCAF12, DCT, DDB1, DDHD2, DDN, DDR1, DDX19A, DDX23, DDX24, DDX39A, DDX3Y, DDX47, DDX54, DDX56, DECR2, DENND4A, DENND5B, DFFA, DFFB, DGKA, DHCR7, DHDDS, DHRS2, DHX16, DHX33,
DHX9, DIAPH3, DIP2C, DIPK1A, DIPK1B, DIPK2A, DIS3, DNAAF3, DNAAF5, DNAJC11, DNAJC12, DNMBP, DNPH1, DOCK10, DOCK9, DOK3, DOK7, DOP1B, DPEP1, DPF1, DPH2, DTNBP1, DTWD2, DTX1, DUSP12,
DUSP16, DUSP6, DUX4, DYM, DYRK3, DYRK4, E2F1, E2F2, EARS2, EBF1, EBNA1BP2, ECI2, EDARADD, EIF2AK1, EIF2B1, EIF3B, EIF4A3, EIF5AL1, ELAC2, ELFN2, ELMO1, ELOVL2, EMC10, EME2, EML2,
EML6, EMP2, EMSY, ENDOD1, ENO2, ENPP2, EPAS1, EPB41L5, EPDR1, EPOP, ERCC5, ERCC6L, ERGIC1, ERMP1, ERO1B, ESAM, ESCO1, ESR1, ETF1, ETV6, EVC2, EVL, EVPL, EXOC6B, F12,
F2RL3, F8A2, F8A3, FA2H, FAM131A, FAM162A, FAM241A, FASTKD4, FASTKD5, FBXO22, FBXO31, FBXO33, FBXW7, FDXR, FECH, FEM1B, FER, FERMT2, FGD4, FGFBP3, FHAD1, FIGNL1, FKBP11, FKBP14, FLCN,
FNBP1, FOXO1, FOXO6, FOXP1, FPGT-TNNI3K, FSD1, FTSJ3, FUS, G3BP1, GADD45A, GALNT10, GARS1, GAS7, GATAD2A, GBE1, GBP4, GBP5, GCH1, GCNT1, GCSAM, GDPD5, GEMIN5, GET4, GFOD1, GGA2,
GGCT, GID8, GJA3, GK5, GLCCI1, GLI3, GLS2, GLTP, GMCL1, GNA13, GNG7, GNL1, GNL3L, GNPTAB, GOLGA8S, GON4L, GPD1L, GPER1, GPHN, GPIHBP1, GPLD1, GPR155, GPR160, GPR18, GPRIN1,
GPX7, GRAMD1B, GREB1, GRIN2C, GRPEL1, GSPT1, GTF2H4, GUCY1A1, GYG1, GZMK, H1-0, H2AZ2, HADHB, HAGHL, HARS1, HAUS2, HAUS7, HAUS8, HDAC3, HDGF, HDHD3, HECTD3, HERC3, HERC5, HEXIM1,
HHLA2, HIP1R, HIVEP1, HLA-DRB1, HLA-DRB4, HNRNPD, HNRNPU, HPS3, HPS4, HRK, HRNR, HS3ST3B1, HS6ST1, HSF4, HSP90AB1, HSPA4, HSPA5, HSPA8, HSPA9, HUS1, HYCC2, HYOU1, IARS2, IBA57, IFI44,
IGLL1, IKZF2, IL23R, IL7R, INO80C, INTS1, INTS14, INTS4, IPO13, IPO5, IQSEC1, IREB2, IRF4, ISM1, ISOC1, ITGA5, ITPR3, JADE2, KBTBD2, KBTBD6, KCNJ12, KCNJ2, KCNK6, KCNS3, KCTD10,
KCTD17, KCTD20, KDM1A, KDM1B, KDM4C, KDM5B, KDM5D, KDM8, KIAA1586, KIF14, KIF1C, KIF20B, KIF26A, KLHDC4, KLHL18, KLHL33, KLHL6, KLHL7, KLHL8, KMT5A, KPNA3, KPNB1, KRABD3, KREMEN2, KRT80,
KTI12, L2HGDH, LACTB, LAIR1, LAMB1, LAMC3, LANCL2, LDHD, LDLRAD4, LFNG, LGALS8, LGR5, LIG4, LIMA1, LIMK2, LIN9, LMBR1, LNX1, LPCAT3, LRFN3, LRIG1, LRRC14B, LRRC26, LRRC34, LRRC53,
LRRC59, LRRC8B, LRWD1, LSM12, LTBP4, LURAP1, LYAR, LYPLA2, LYZ, MACROD1, MAD1L1, MAFK, MALSU1, MAML2, MAP2K3, MAP3K10, MAP7D3, MAPK13, MAPKAPK2, MARCHF3, MCAM, MCF2L2, MCM10, MCTP2, MCU,
MDFI, MDM2, MED12, METAP1, METRN, MEX3A, MFNG, MFSD2A, MICALL2, MINAR1, MIOS, MISP, MIURF, MKRN3, MOK, MPHOSPH8, MPLKIP, MPP2, MPP7, MPPED2, MRM1, MRM2, MRNIP, MRPL16, MRPL23,
MRPL32, MRPL44, MRPS24, MRPS5, MRPS7, MSI2, MSR1, MSX1, MT1H, MT1X, MT2A, MTCH2, MTCL1, MTMR4, MUC20, MYB, MYBPH, MYC, MYCBP2, MYH10, MYH3, MYLK, MYO10, MYO18B, MYO1D,
MYO5C, MZB1, N4BP3, NAA15, NAA50, NAAA, NADK, NADK2, NADSYN1, NAPEPLD, NAPRT, NAT10, NAV1, NBPF1, NCEH1, NCKAP1L, NCOA3, NDUFB6, NEU3, NFATC4, NFIA, NFS1, NGLY1, NIBAN3, NKAIN4,
NLGN2, NLK, NLRC5, NLRP11, NNT, NOD1, NOL10, NOLC1, NOP14, NOP9, NPY, NRDC, NREP, NRN1, NRTN, NSD1, NSUN2, NUDC, NUDCD3, NUDT15, NUDT17, NUFIP2, NUP160, NUP205, NUP42,
NUP43, NUP50, NUP85, NUP93, NXN, NXPE3, OAS2, OBI1, OBSCN, OCLN, OGDH, OPALIN, OPN3, OPTN, OR7D4, OSBP, OSBPL3, OSCAR, OSR2, OTUD3, OXCT1, P4HTM, PAG1, PALD1, PALS2,
PANK4, PAQR6, PARP1, PARP14, PARP9, PARPBP, PCBP4, PCCB, PCDH10, PCDH9, PCDHB11, PCDHGB1, PCGF1, PCID2, PCOLCE2, PCSK7, PDCD6IP, PDE4A, PDE4B, PDGFA, PDGFRA, PDLIM1, PDPR, PERCC1, PES1,
PFKM, PGBD5, PHACTR1, PHACTR3, PHB1, PHF13, PHF21B, PHYH, PIGU, PIK3AP1, PIK3CA, PIM2, PIP5K1A, PITPNM2, PKN3, PLAC1, PLAU, PLCB1, PLCG1, PLCL2, PLD4, PLEKHA2, PLEKHA8, PLEKHG4B, PLIN3,
PLS1, PM20D1, PMS2, PNMA3, PNPO, PNPT1, POLM, POLR1G, POU2AF1, PPFIA4, PPHLN1, PPIA, PPM1E, PPM1G, PPME1, PPP1CC, PPP2R3B, PPP4R3A, PPP5C, PPTC7, PPY, PRDM10, PRG2, PRKCA, PRKCI,
PRKCZ, PRMT5, PROC, PRPF31, PRPF4, PRPS1L1, PRR3, PRR5, PRXL2B, PRXL2C, PSMA2, PSMC4, PSMD1, PSMD11, PSMD3, PSMD9, PTCD1, PTCD3, PTEN, PTGDR, PTGFR, PTPRE, PTPRF, PTPRN2, PTPRU,
PURB, PUS7L, PWP2, PWWP2B, QRSL1, QTMAN, QTRT2, RAB20, RAB29, RAB30, RAB6B, RABGAP1, RABGAP1L, RAG1, RAG2, RALA, RANGAP1, RANGRF, RAP1GDS1, RAPGEF3, RAPGEF5, RASA4, RASAL1, RASD1, RASGRP2,
RASL10B, RASL11B, RBAK-RBAKDN, RBM19, RBM26, RBM38, RCAN1, RCSD1, REEP2, RELL2, REPS1, RFK, RFPL4A, RGS16, RGS19, RGS8, RHOBTB1, RHOH, RHPN1, RIDA, RIMKLA, RIMKLB, RIMS3, RINT1, RIPOR1,
RITA1, RNF169, RNF216, RNFT1, ROCK1, RPL22L1, RPS26, RPS4Y2, RPUSD2, RPUSD4, RRAGD, RRBP1, RRM1, RRP1B, RRP9, RSBN1, RSPRY1, RTN2, RUMY1, RUVBL1, S100A1, S1PR3, SAFB, SAFB2, SAP18,
SARDH, SART3, SATB2, SBNO1, SCARA5, SCD, SCML2, SCN4A, SCO1, SDC1, SDE2, SEC14L2, SEC23IP, SELENOI, SEMA4D, SEMA4G, SENP3, SEPTIN8, SERAC1, SERTAD2, SETD3, SF3B2, SGTA, SH2D3A, SH2D4B,
SH2D5, SHCBP1, SLC1A3, SLC25A15, SLC25A37, SLC25A42, SLC2A5, SLC2A8, SLC31A1, SLC35D1, SLC35E3, SLC41A1, SLC5A3, SLC6A6, SLC8B1, SLC9A7, SLX9, SMAD1, SMAD7, SMARCA5, SMOC2, SMYD3, SNTA1, SNX19, SOBP,
SOCS2, SOD2, SORL1, SOX18, SOX4, SP4, SPATA13, SPEG, SPINT1, SPRING1, SPRYD7, SPTBN1, SPTY2D1, SRBD1, SRC, SRRD, SRRM1, SRRT, SRSF4, ST6GALNAC4, ST8SIA4, STAP1, STARD7, STK24, STK38,
STRIP2, STUM, STX3, STX4, SULT2B1, SUPV3L1, SV2A, SYK, SYNE1, SYNE3, SYNRG, TACC3, TACO1, TACR1, TAF3, TAF5, TAFA5, TBC1D3K, TBC1D4, TBL1X, TBL1Y, TBP, TCEA2, TCERG1L, TCF7L2,
TCHP, TCL1A, TCP1, TEF, TENT5C, TERF2, TFDP2, TFIP11, TFRC, TGDS, TGFBR2, TICAM1, TIFA, TIGAR, TIMCC, TIMP2, TLCD4, TLE2, TLE4, TLE6, TLL2, TLR4, TMCC3, TMED4, TMEM131L,
TMEM135, TMEM183A, TMEM255B, TMEM263, TMEM273, TMEM54, TMEM63C, TMSB4Y, TMTC4, TNFAIP3, TNFRSF14, TNFRSF8, TNNI3, TOE1, TOMM6, TOP2B, TOR1B, TP53INP1, TPMT, TPP2, TPST2, TRAF3IP2, TRAP1, TRAPPC6B, TRAPPC8,
TRIAP1, TRIM47, TRIP12, TRMT6, TRMU, TRPM2, TSPAN15, TSPAN9, TSPEAR, TSR1, TTC5, TTC7A, TUBB2A, TUBB8B, TUBGCP3, TWNK, TYW3, UAP1, UBA6, UBAP1, UBE2H, UBE2Q1, UBFD1, UBTD1, UHMK1,
ULBP3, UMODL1, UNC13B, UNC13D, UNC5D, UPF2, UQCC2, URGCP, USP14, USP25, USP42, USP48, USP5, USP7, USP9Y, UTP14A, UTP15, UTRN, UTY, UXS1, VASH2, VAV1, VAV3, VDAC1, VMA12,
VPREB1, VPREB3, VPS16, VPS37B, VPS41, VPS8, VSIG10L, VTI1A, VWCE, WDR3, WDR36, WDR4, WDR41, WDR46, WDR7, WDR77, WDR82, WFS1, WIPF1, WIPI1, WIPI2, WWC3, XPO4, XPO5, XPO6,
XRCC6, XXYLT1, YBX2, YKT6, ZBED1, ZBTB17, ZBTB18, ZBTB21, ZBTB4, ZC3HC1, ZCRB1, ZDHHC23, ZFAND2A, ZFPM1, ZFY, ZFYVE27, ZKSCAN5, ZMAT3, ZNF107, ZNF121, ZNF185, ZNF274, ZNF426, ZNF484, ZNF512B,
ZNF518A, ZNF557, ZNF562, ZNF585B, ZNF595, ZNF608, ZNF75A, ZNF772, ZNF778, ZNF783, ZNF827, ZNF831, ZNG1A, ZSCAN5C, ZW10

Study: GSE169152
